Set: BRD-K26241953_-666_HEPG2_6.0_h_10.0_um
Species: Homo sapiens
Database: Harmonizome dataset LINCS L1000 CMAP Signatures of Differentially Expressed Genes for Small Molecules
Set type: small molecule perturbation
Association: gene-small molecule associations by differential expression of gene following small molecule perturbation
Measurement: gene expression by L1000 assay

Increased expression (60):
- TOX3 (TOX high mobility group box family member 3)
- PCSK1 (proprotein convertase subtilisin/kexin type 1)
- SLC2A3 (solute carrier family 2 member 3)
- SPAG4 (sperm associated antigen 4)
- LIMCH1 (LIM and calponin homology domains 1)
- NT5E (5'-nucleotidase ecto)
- CXCL8 (C-X-C motif chemokine ligand 8)
- PLAAT3 (phospholipase A and acyltransferase 3)
- BHLHE41 (basic helix-loop-helix family member e41)
- PLOD2 (procollagen-lysine,2-oxoglutarate 5-dioxygenase 2)
- TOB1 (transducer of ERBB2, 1)
- PLAU (plasminogen activator, urokinase)
- 1060P11.3
- CD55 (CD55 molecule (Cromer blood group))
- MT1M (metallothionein 1M)
- DDIT4 (DNA damage inducible transcript 4)
- PLXNC1 (plexin C1)
- NQO1 (NAD(P)H quinone dehydrogenase 1)
- TNFAIP6 (TNF alpha induced protein 6)
- HSPA6 (heat shock protein family A (Hsp70) member 6)
- DNAJB9 (DnaJ heat shock protein family (Hsp40) member B9)
- CDH11 (cadherin 11)
- ABHD4 (abhydrolase domain containing 4, N-acyl phospholipase B)
- CTSK (cathepsin K)
- ISLR (immunoglobulin superfamily containing leucine rich repeat)
- COL8A2 (collagen type VIII alpha 2 chain)
- BNIP3L (BCL2 interacting protein 3 like)
- SERPINF1 (serpin family F member 1)
- VLDLR (very low density lipoprotein receptor)
- CALM3 (calmodulin 3)
- RGS16 (regulator of G protein signaling 16)
- LDLR (low density lipoprotein receptor)
- COL6A2 (collagen type VI alpha 2 chain)
- COMP (cartilage oligomeric matrix protein)
- CEACAM5 (CEA cell adhesion molecule 5)
- COL10A1 (collagen type X alpha 1 chain)
- RNF13 (ring finger protein 13)
- CD163 (CD163 molecule)
- HERPUD1 (homocysteine inducible ER protein with ubiquitin like domain 1)
- SLC33A1 (solute carrier family 33 member 1)
- NUAK1 (NUAK family kinase 1)
- HMOX1 (heme oxygenase 1)
- PLAT (plasminogen activator, tissue type)
- S100A9 (S100 calcium binding protein A9)
- AKR1C3 (aldo-keto reductase family 1 member C3)
- FST (follistatin)
- COL6A1 (collagen type VI alpha 1 chain)
- CLEC2B (C-type lectin domain family 2 member B)
- EPHX1 (epoxide hydrolase 1)
- SPON1 (spondin 1)
- SERPINA1 (serpin family A member 1)
- TXNRD1 (thioredoxin reductase 1)
- COL11A1 (collagen type XI alpha 1 chain)
- TPD52 (tumor protein D52)
- SERPINE1 (serpin family E member 1)
- DNAJC12 (DnaJ heat shock protein family (Hsp40) member C12)
- HSPH1 (heat shock protein family H (Hsp110) member 1)
- GREM1 (gremlin 1, DAN family BMP antagonist)
- BPHL (biphenyl hydrolase like)
- S100A8 (S100 calcium binding protein A8)

Decreased expression (25):
ACP3, ACTG2, ADGRL2, ANXA3, ARG1, CA1, CCNA1, CDH2, COCH, DCK, DEFB1, EIF5A, EREG, FHL1, GPX3, LANCL1, MAPKAPK3, MGLL, NEFH, NETO2, NMT2, PBX3, PLAC8, SOX11, YWHAB
